ERBB2_knockdown_234_GSE8373
Homo sapiens, Enrichr library Kinase Perturbations from GEO

Study: GSE8373
Set type: genes differentially expressed after knockdown, knockout, mutation or overexpression of the named gene
Resource: http://www.ncbi.nlm.nih.gov/geo/

Up-regulated or higher (300):
SPG7 BRSK2 PTGFRN HSD17B6 ATN1 SECISBP2 MYH4 ARHGAP11A PKIG RPUSD1 PTPRU COPZ2 FEZ1 ITLN1 TRAF3IP3 ANAPC4 BACH2 ERLIN1 C19orf12 NKG7 PRDM4 LRPAP1 BAG2 UGCG LSG1
STMN1 ARRDC5 SPR TOR3A CPA5 BOK EXT2 SSU72 GTPBP1 ABHD11 TMEM126A TTLL10 TPR TSR2 MMP11 ALX4 TEX55 ADK CCDC43 TIGAR LACTB MAEL CPLX1 ATP6V1E2 VAV1
MPG MFAP3 ABCB8 FBXL12 CTSA NDUFB2 EDC4 C15orf61 PJVK WDR33 CKLF GNG8 RASSF1 F12 TXNDC5 NCKIPSD EIF2A RAB10 ESRRB SLC36A3 ALG8 NFKB2 ITFG1 SSB ALB
JAG2 ACE WNT3 EXOSC7 MMRN2 ZSCAN12 PLEKHA4 ARL10 ZFYVE27 CNOT4 ILRUN MSH6 PRM3 NUSAP1 DMRTC2 PRODH2 UTS2R MAP2K1 ELF2 PCOLCE2 PILRB ADAMTSL5 PRKCI HHIP SCPEP1
ACACA HDAC9 FTSJ3 CLDN10 ALKBH5 CAMTA2 ZBTB35 GGN PLCXD2 KLF7 PPP1R1B NOTUM CTPS1 KCNIP2 USP54 CDC42EP5 RCL1 P2RY2 PRMT1 VPS37C CYLD ADAM15 DYNC1I1 PPP1CB HAS2
KLHL10 EPHA1 POLQ KIFC2 STK10 PSMB5 WAPL NCLN GALNS CTNNA1 PELP1 SOX9 GINS3 RIMS3 ZFYVE1 SULT4A1 TMEM270 ENTPD5 CHLSN AP3D1 GFRA4 SPMIP7 SLC29A1 PDCD6IP MRPS12
SPINT2 PAICS MTHFSD NR1H4 TCOF1 NUDT19 DVL2 RBKS QPCTL ARHGEF9 MTPN ARAF CYP27A1 LSM4 RNASEH2C ABCD3 CFTR ADGRL4 CHD6 CLCN5 LRCH1 ZNF790 NR2E1 ZNF282 POLR2J
MAGIX KIAA0319L CTSK PBX3 SPSB3 EDC3 TRIM66 RAB11FIP4 TUBGCP3 TMEM106B NUTF2 PDHB EBF1 AFTPH APLP2 SLC35F5 PQBP1 THBS3 NECTIN3 B3GAT1 TTC29 SRA1 HEPACAM PRKRA CAVIN1
UBE2R2 IFNGR2 CHST4 EFS TRIM3 FLOT2 MLC1 ALAS1 VSIG2 LRRC14 APP SUGT1 ID2 TDRD3 DYNC2H1 MATK SLC35A4 FETUB WDR54 TEDC1 CRADD MYL3 MYO1F C11orf65 HNF4G
GRIK4 TRAF5 TREH MRPL4 TES FMNL3 SLC22A17 MRPL36 RAB3D GGA3 BARHL1 MAPK8IP1 SLC26A1 TLE2 ECPAS DGKG XRCC2 WTAP CETN3 MLF1 CDC42BPG MYH1 MAGED2 RXRA HECTD3
LDHC NFYA RNF38 LRRC1 COMMD10 EHD4 AKAP10 POLR2E C1orf159 SLC7A1 VRK1 PURG KATNA1 DLG3 CP CDKN2C NUMA1 ZRANB3 TOP1 PCYT2 PTPRC CPZ PDIA2 PAX6 ADCY5
ZNF592 CIT PDGFB RAP1B SNX1 EXOSC5 DEPDC5 ANKRD23 RND2 PDK3 CRIP3 TUFM MMAB MYH11 PEDS1 RUNX3 SEC23IP WDR74 TMUB2 MYH14 SFT2D3 STX3 PPFIA2 TNFSF10 EIF2B5

Down-regulated or lower (300):
AARSD1, ACOT12, ADA, ADAM30, ADAM33, ADAMTSL2, ADCY4, ADGRE5, ADGRL3, ADHFE1, ADPRS, AHCTF1, AKAP4, AKR1E2, AMFR, ANKRD42, AQP7, ARHGEF17, ARIH2, ARMC3, ARTN, ATP6V0E1, AXL, B4GALT6, BCAT1,
BCL2L1, BIN3, BIRC2, BNIP3, C17orf75, C2CD3, C4orf36, C5orf52, CABLES1, CACNA1D, CANT1, CAPG, CAPZA3, CAPZB, CASP2, CBFA2T3, CBX7, CCDC9B, CCL4, CCNA1, CCT6B, CD109, CD8A, CDCA7, CDKN1A,
CFAP184, CHMP7, CIMAP1C, CNKSR1, CNMD, CNPY1, CNTFR, CNTN1, COL25A1, COPS7A, CPLX4, CRK, CSPG5, CTRC, CTXN1, CUL1, CXADR, CYP4F12, DEGS2, DENND2A, DHRS7B, DHX35, DLK1, DNAAF19, DNALI1,
DNPEP, DOK3, DOLK, DUSP11, DYNC1LI1, DYRK1B, EBF3, EFCAB3, EFHD1, EHD1, ETV3, ETV4, EXOC1, EXOSC8, FAM8A1, FBXO9, FGF1, FHIT, FJX1, FNDC5, FOSL1, FOXRED1, FYN, GABRB1, GDI1,
GGH, GGPS1, GLYAT, GNAI1, GNAO1, GNAQ, GNG4, GOLPH3, GPAM, GPD2, GPR146, GPX5, GRAP, GRM8, GTPBP10, HDHD2, HIGD2A, HMG20B, HOXD9, HPCAL4, HSPA1L, HSPB3, HYAL2, ID4, IDH3A,
IER5L, IFT140, IFT81, IGHMBP2, IHH, IL15, IL17RA, IL18BP, IL18R1, IL3RA, IMMT, IQCH, IRF8, ISCU, KCTD9, KIAA0753, KIAA1614, KIF21A, KLC3, KLKB1, KNDC1, KPTN, LARP6, LCN2, LIN28B,
LOC100129924, LONP1, LRBA, LRIG1, LRP2, MAIP1, MAPK14, MAPK9, MAPKAPK2, MARCHF2, MARK2, MBD3L1, MCF2L, MDH1B, MED22, MED27, MEIG1, METTL3, MLLT11, MLYCD, MPV17L, MRPL16, MRPL30, MRPS5, MTRF1,
MTRF1L, MVP, MYO10, MYOM2, NAT8B, NDRG1, NDUFAB1, NEDD9, NKX2-6, NLGN3, NPB, NSD1, NUDT18, PAIP2B, PARD3, PCSK7, PHF20, PIWIL2, PLAGL2, PLSCR3, PLVAP, POLR2B, PRKCZ, PSD, PSMB1,
PSMD5, PWWP2A, RAB17, RAB22A, RAB3IL1, RBMX2, RCE1, RDH5, RERE, REX1BD, RGS14, RGS19, RHEB, RNF215, RNMT, ROCK2, RPL37A, RSPO3, RTF1, S100A14, SAA2-SAA4, SAE1, SCARF2, SCGN, SENP3,
SEPTIN14, SEPTIN5, SERPINA1, SET, SETD4, SHC1, SHMT1, SHQ1, SIRT4, SLC12A4, SLC14A2, SLC22A2, SLC22A5, SLC25A25, SLC27A5, SLC35E1, SLC37A3, SLC45A4, SLC4A11, SLC6A6, SMAD6, SNRK, SNX4, SOX2, SPINK5,
SPON1, SPPL3, SPZ1, SQLE, SQOR, SS18, SSX2IP, STAC2, STX6, SURF4, SUSD6, SYN1, SYNGR2, TBCD, TEX101, TGM2, TIMP1, TKT, TLE3, TLN2, TMC7, TMEM91, TNF, TPPP, TRAPPC2L,
TRIP12, TSC22D1, TST, TTC3, TTYH2, TWIST1, TYSND1, UBAP1, UMOD, UPF2, UQCRC2, UXT, VASN, VPS13A, VPS26C, VPS35L, VRK3, WDR7, WFDC2, XTBD1, ZFPL1, ZNF277, ZNF32, ZNF516, ZNRF1
